# GSE216757 0 V 2 DECITABINE HUMAN

Organism: Homo sapiens
Source: Enrichr library RummaGEO DrugPerturbations 2025
Set type: genes differentially expressed after treatment with a drug or compound
Resource: https://rummageo.com/

Up-regulated or higher (570):
PAPLN, C19orf33, RFPL4B, ACOX1, LRRTM2, B3GAT3, METTL9, SARAF, GCNT3, C4orf33, S100P, ACP5, IL33, REXO2, ELF3, SELENON, LITAF, G0S2, AGRN, ISG15, IFITM1, FAM9C, PLXNB2, MINDY1, EN2,
TSPYL6, C1GALT1C1L, PTH2R, FBLN1, GPHA2, SLC35D2, AMFR, CKB, MMP13, CBX7, EXOC6B, RTP3, ISYNA1, IFI6, GPR153, B2M, ABCA1, PMFBP1, SLC6A2, DRD4, CRADD, ORAI3, VWCE, TP63, KRT23,
CCNG2, IFI27, CDK5, TMEM101, SCRN1, PTCHD4, ADH1B, MAN1C1, KLHDC9, SFTPB, PPFIBP2, FYB1, PINK1, TYROBP, SYTL1, NINL, LRPAP1, KCNS1, SPANXA2, XPC, BTN2A2, VCX3A, ZNF185, PECAM1, ABCB9,
HVCN1, PCDHGA4, CCDC69, PAGE5, SLC9A9, HSFY1, TRIM22, TMEM94, STN1, FMO3, ACSL4, VPS41, MISP3, H2BC21, PLCH2, FRAT1, ALDH3A1, NKAPL, ASB5, SERINC1, CORO6, NDRG2, SAMHD1, RRM2B, ABCD1,
GLB1L, ATP6V1H, TNFRSF10C, PLCD4, GBA1, LNX1, ANKRA2, SLC5A12, GJB7, TMEM91, H3C7, AKAP6, MAGEA4, PAGE2B, TMEM80, MYO18B, SPATA18, HSPA4L, RFX5, SCAMP5, PAGE2, CEP44, PLPP6, CDKL2, OAS2,
ASTN2, RAG1, ITM2B, TRAM1L1, LCNL1, CLCNKB, IFI30, ACTRT3, PNPLA7, CCR3, TACR1, DDR1, TRANK1, RIGI, PTGDS, VNN1, MYO1G, NUDT7, TM7SF3, IL13RA2, TP53INP1, SOSTDC1, P2RX6, FAXDC2, HHAT,
SLC38A1, FLYWCH1, AK9, IFI44L, QPRT, SASH1, CGB3, BFSP1, EGLN1, GTSF1, ITGB4, THEMIS, MCF2L2, LYNX1-SLURP2, APOBEC3H, KIAA0319L, SLC12A5, GALM, FUCA1, FMR1NB, PROCR, PCYOX1, SCN1B, TMOD1, HMGB3,
NQO1, LRRK2, MYEOV, CD46, DPEP3, IL1A, MCOLN1, HERC6, MYO15A, PDIA2, TEX13C, RAP1GAP, PLCL1, TIMMDC1, COL9A2, ACOT13, XAGE1A, IL1R2, DHRS7, GPX3, BCL2L11, REEP2, SCARF1, IDS, IGFN1,
GASK1B, SLC6A8, GPRC5A, ZFP90, LYNX1, ISCU, SLC26A9, STRIP2, HKDC1, TMEM26, APH1B, PRKCSH, TF, PERP, MX1, FUCA2, LY6E, B4GAT1, EOGT, ROS1, STK4, ACSL5, PIP4K2C, ATG14, CLIC2,
ACD, CPT1C, CCDC74A, NDRG3, IL18, TP53I3, ERCC5, RSAD2, SSX2, STOM, VAMP8, MYO18A, XKRX, OGDHL, NATD1, TMEM144, ANKRD22, CD36, ARHGEF3, MYO5C, H2BC12, NR5A1, LAMA4, CGNL1, AK3,
STRA6, SDC1, FAM131A, PARP14, KIAA0930, CDC42BPG, GABARAPL1, C4A, METTL8, DGKA, SLC2A11, NT5DC1, DCAF4L2, RETREG3, METTL25B, TMEM143, ACACB, CYB5R1, CLCN3, RNF44, TMEM44, RRAD, SUGCT, CRTAM, SLC22A2,
BTG2, ATG13, YPEL3, PLCD3, FER1L6, NEDD4L, ABCA7, FAM227B, SLC16A4, NPC2, ERMARD, MAP1LC3B, STAB1, PLPPR2, TIMP4, CHST2, ZC2HC1C, TSPAN10, AQP9, TCP11L2, PDE4B, PPM1N, PTGES, SERPIND1, SMPD1,
PLA2G4C, TRABD2B, ATP6V1E1, CAVIN2, PNPLA8, SERPINB5, KLC4, PFKM, EVI2B, DDB1, KCNE3, VPS39, FAH, CARD18, BBC3, KLHL21, SERPINA1, NAGS, CREBRF, NECTIN4, GABARAPL2, LMBRD1, DRC1, APOBEC3C, DYNC2LI1,
BCAP31, EDA2R, SYNPO, MUC15, TTC39A, ZC3H11D, UXS1, PTPRU, PLEKHA5, GNS, HLA-C, TRIM55, KIAA0513, H2BC5, H4C15, LYPD3, AQP3, PHGDH, FGL2, CEBPA, H2AC25, WDR48, SAA2, CALHM3, HLA-E,
NPTXR, CCL13, FHAD1, HERC5, PLPP1, BEX3, RHOF, SSX1, PCMTD1, GPNMB, TPGS2, TSPAN11, A4GALT, TAF7L, RSPH3, RBM47, EDEM2, CHIC1, CES2, SP100, MAGEC1, ACSS3, HEXB, CRBN, ATP2B4,
GLMP, CD34, SPANXD, GPX1, GDF15, SLC49A4, IZUMO4, GPR158, NDUFB4, GLB1, MMP9, CDPF1, DCAF4L1, NYAP1, ATP6V0E1, TMEM59, SCG5, H2BC4, CCL5, CYTH4, RRAGB, PHLDA3, EVA1C, PRXL2A, CYB5R4,
RASD1, CLCN4, CSGALNACT1, MAGEB2, MDM2, ITFG1, UMAD1, RPS6KA1, TSPAN1, POLG2, CTSL, PYY, EPHX1, SPA17, DYRK1B, NXT2, HTR2C, MAGEB1, UBB, SYT5, CCL28, RGL2, SLC44A3, SULF2, PARP4,
IP6K2, HLA-F, DUSP4, TSPAN3, LGALS3BP, CDA, SLC22A1, TM4SF19, ARHGAP27, FOXH1, PON2, NAA11, ZSCAN2, STRADB, ABHD12, CABYR, EXD2, MAPK15, ARMH1, TRIM38, LTB, GCLC, ECE1, OMA1, H2AC11,
GNPTG, CCDC136, DDB2, SEMA6B, SLC37A2, LY6D, PSG9, PBXIP1, MAGEA9B, JUP, SUSD3, DEGS2, CSF3, CTAG2, C11orf71, CHMP1B, CTSD, HES2, SH3BP2, CYB561A3, SP8, PAQR5, RCBTB2, GPD1L, SESN1,
PNMA5, IER5L, AKIP1, BIN2, APOL1, ELAPOR1, HSD17B11, PNLIPRP3, FBXO2, SELPLG, HMGN5, GNB5, LGALS9, FDXR, MARF1, CLEC3B, SLC9A1, CCND2, DAZL, SPDYC, WBP1, VSIG10L, DDX53, H2BC11, YPEL2,
KIAA2012, ARHGAP24, MYOC, CCNG1, CLN5, FBXO6, IFITM3, TYRP1, CDKN2A, FMNL1, TNF, COQ8A, ZNF610, PDE4C, IFI44, TLE6, COX14, LIMK2, GM2A, CROCC2, SGCB, GAGE12J, GDE1, NPB, AKR1C1,
HACD4, OCIAD2, DNASE2, ARL6IP5, TSPAN6, ARPC1B, SYNM, CPEB1, MIER1, CXCR6, PSG8, HLA-DMA, HMGCLL1, SIAE, RNF19B, ROBO4, IER5, IFIH1, FBXO8, RTN2, SLC12A8, PIK3R3, AKR1B1, FANK1, MAGEA11,
IL2RA, CCNO, VWA5A, IL13RA1, MYO7A, CHMP5, MUC1, SNRPN, HIBCH, TMCC2, CCR1, RND1, TMEM52B, SERPINB1, UPK2, STON1, H2AC6, RNPEP, PNRC1, AKR7A2

Down-regulated or lower (690):
PHB2, PA2G4, CCNYL1, TTC7B, WDR74, MLXIPL, FSCN1, RPL29, DEK, ADAM29, HEATR3, MAPK1, POTEF, SCAF1, SSR2, C12orf75, EEF1E1, TXNDC5, RPL39, PHETA2, WDR46, SCML2, SAR1A, SERPINE2, TNFAIP8L2-SCNM1,
UBA5, DAZAP1, GFUS, BTF3L4, HGH1, RPS12, ATAD3A, SF3A2, ARHGEF1, NOP58, CMPK1, MSTO1, ARHGEF10, NOL7, ZMYND11, RALGPS2, RPL18A, NIFK, ADAMTS14, STX2, PSMD3, VARS1, SEC24D, EHD2, WEE1,
EIF3B, CCNK, ACBD3, ZNF410, NADK2, P3H4, VTA1, PRPS1L1, SEC61A1, YBX1, BLMH, C1orf174, ANKRD13A, FLII, ZYX, PFN1, RBM3, DERL2, STX5, ICAM3, DYM, COL1A2, RNASE1, PNN, NAA25,
GGCT, NUFIP1, PREB, GNB2, XPO5, HIRA, PPIL1, FTSJ1, ZZZ3, TOMM5, CDC27, ZNF749, THAP12, RPL23, TMEM39B, NAALADL2, NRBP1, FBXW8, SEC61B, RPS27A, KDELR2, HNRNPF, BRPF3, SF3B4, MSANTD3-TMEFF1,
PUS1, DNAJB11, RPS16, CSKMT, ZNF146, COPG1, ROCK2, SERBP1, IPO7, TMEM43, SF3B2, MYL12A, ZNF324B, MORC4, TCERG1, NPTN, UCHL5, PABPC4, QTRT2, COG3, ZBTB9, YIPF5, DOK5, ARMC8, MPV17L2,
MTA2, WASF2, GTPBP4, LARP1B, MIMS1, TRMT61A, STIP1, CCNY, COPB1, ACOD1, TCF7L1, NUP54, DNAJA3, SERPINH1, FGF5, STK17B, PMM2, EBNA1BP2, MAGOHB, LARP4B, CAPN15, EEF1A1, SEPTIN11, PDAP1, LPAR4,
UBE2D2, PABPC1, NPM1, CRLF3, IMP4, CLINT1, SLC35B3, RBM22, SRFBP1, SRP68, SPCS3, VAPA, RAB14, RPL18, BMS1, USP14, RPL12, MSRB3, BTN3A3, ZNF333, IPO4, NUP85, DDX51, RPL6, ANKS3,
HNRNPD, ARFGAP1, MORF4L1, ZNF23, FARSB, FEM1C, STXBP5, ENO1, TIMM21, EEF1G, FCF1, CDC42EP1, MORF4L2, CCT2, BOLA3, ESF1, NLE1, GPATCH4, DCUN1D5, RPS11, MOGS, NUDCD1, MANF, EEF2KMT, ELAVL1,
MSH6, PPP1R8, IMPDH1, RPS6KA4, MBNL1, PTP4A2, PPP3CB, RPL36A, SURF6, NOP2, NME1, GPSM1, PHF5A, TMEM39A, RTL10, RPS24, MPP3, ZNF696, DPEP3, RPL15, RNPS1, CYTH3, TIMM17A, RNF2, RPL8,
RPS27, CCDC86, SNX4, NPRL3, ARHGDIA, EEF1B2, LMNB2, KPNB1, RBM8A, CTU2, FARSA, NUP153, ILF3, RNF41, ANKRD52, TEAD3, MYO19, EEFSEC, EIF4EBP1, UBE2K, RPLP1, CAMKK2, CALM2, RRP1B, DIS3L2,
PPP2CA, EXOSC2, PPP2CB, CDC42, CDK2AP2, ELMO3, RRP7A, HNRNPA0, RPLP2, WDR12, NOP16, COMMD2, RPL32, PYCR3, CCT6A, RPLP0, TXLNA, UBR7, CPAP, PRRC1, SNF8, GPR180, DPH2, RRS1, OBSL1,
MRPL3, EIF4G2, EIF4G1, ZXDC, NXT1, ACTR2, RPS3, HNRNPK, RPS15A, GTPBP3, NOLC1, MTHFD1L, TLE2, HNRNPA1, CLUH, B3GALT6, PPAN-P2RY11, FAU, WDR5, CCDC59, SEH1L, METTL2B, PIGW, TGFB1I1, SRSF7,
RPL27, TOMM40, RRP9, HSPD1, TSLIG3A, ARF4, CHMP6, JAZF1, RPS17, BAG5, RAB2A, E2F4, COL6A2, CCT5, RPS6, KLC1, ARCN1, ZNF830, METTL1, ABCF2, CACNA1C, PTBP1, RPL10A, SPCS2, SNRPF,
MRPS34, NIP7, RPL27A, MRPL12, NOP14, RARS1, GRWD1, BZW1, CAPN7, CKAP4, SLX9, ILF2, RWDD4, DDX19A, EIF4E2, USP7, TAGLN, RAD23B, DDX49, RPL22, AKR1B10, PLPPR2, MYBBP1A, MTA1, MAP4K5,
HSPA8, NCOA5, NEXN, SEC23A, LSM5, KHDC4, G3BP1, CYCS, AXIN1, ELF4, GNB4, CENPT, RPL38, RAN, CDH4, LRRC59, TAF1D, RPS2, SCYL1, DPH3, COMMD7, PYDC1, APPL2, NR3C1, SRSF2,
GAR1, GRPEL2, GDI2, TAF4, CTU1, DUS3L, GRK6, RNF126, MCMBP, GORASP2, SSRP1, BET1L, IER3IP1, KHSRP, SRSF1, EIF3A, MYNN, APOF, ADAMTS2, TOMM20, PUS7, TRA2B, TRABD, SRSF4, STK17A,
TPM4, NAA15, AAR2, GNB3, ZNF614, NANP, LDLR, HSP90AB1, CERK, SRP54, DDX18, BYSL, EEF1AKMT4, CANX, TMED2, PEA15, POLR3D, TMEM214, RAB6A, PWP2, FCHSD1, TIAL1, PTPN11, KCMF1, ARL13B,
RPS5, PFAS, TTLL11, THBS1, MYC, MRTO4, GOSR2, SWAP70, PWP1, CILP, RPS8, PRKAR2A, SLC25A22, FAR1, CCT8, SLC35B1, SNRPB2, SHMT2, HNRNPH3, SKI, DERL1, WDR43, CTDSPL2, DENND4B, ALYREF,
ZNF526, FUS, ACOT9, DCAF13, ZFAND1, GCM1, SET, FAAP100, RPL23A, BACE1, EIF2S1, DUS1L, HNRNPH1, YWHAB, U2AF1, UBE2V2, RCL1, AIMP2, TFG, SSR3, TIGD5, ZNF865, SRPRB, ADM, CPSF7,
UBIAD1, NOL6, RBM28, MOB4, PPRC1, NUP93, KPNA3, ARPC5, RNF138, TBL2, VPS36, RPL31, SLC8A1, GNL3, SNU13, HNRNPDL, CSMD2, PYCR1, ARHGEF18, DDX56, COPS3, KRT10, ZNF398, RNF6, RPIA,
EIF4A1, SNRPD2, LASP1, ZNF473, ZW10, OSTC, BCCIP, GOLT1B, EIF3J, HDAC2, LSM14A, UBE2N, DKC1, MIS12, AK2, UBA2, CLIP1, EIF1, SDAD1, CEP170B, SYNCRIP, LETM1, ADAMTS3, GTF2H3, INPP5A,
SEC13, RWDD1, GORASP1, MRPS2, MCUR1, EIF2A, DNAJC5, LUC7L2, STRN4, TULP3, POLR1B, SF1, MTDH, NANS, LYAR, FITM2, NAA16, INSIG1, RPN1, PRR3, AK8, ZNF512B, SND1, NT5DC2, EDRF1,
TIMCC, ZBTB47, SRMS, RGMB, CCP110, SLC16A3, ANXA5, TMED7-TICAM2, TAF1A, PUM3, GNA11, RNASE3, B4GALT2, EMC6, IFRD2, FAM216A, SH3BP4, PCBP1, FIZ1, LSM11, RABGGTB, GMPPB, NDUFAF2, TRAM1, SPOUT1,
KLHDC3, MED8, ADSL, SEC24C, TOMM70, RPS25, RTL3, RABGEF1, FASTKD4, CALR, EXOSC10, RRBP1, MCRIP1, BRD1, RRP15, DPF3, PRPF4, LRIG3, NUCKS1, ILK, MYL12B, VWC2L, R3HDM4, WDR4, ODF2,
FAM9A, SRP19, RCOR1, ALDH18A1, DDX1, FBL, ZNF26, COPZ1, HSPA9, PAK1IP1, ZCCHC8, RPS13, RBM25, USP32, AP3D1, MPHOSPH10, VKORC1L1, ZNF343, TMED7, SEPTIN2, MPRIP, HSPA5, CCDC43, SEC61G, HNRNPAB,
SH3GL1, PDCD11, RPL5, RPF2, DDAH1, LSM7, NOL10, UBE2J1, SDC3, RBM14-RBM4, BOP1, NOL11, TNNC1, KCTD15, STT3A, RIOK2, ARHGAP11A, RASSF1, SHANK1, RPS3A, SURF4, WDR82, RPL17-C18orf32, RAB1A, ATL2,
ABCE1, ISG20L2, PPIL4, EIF5AL1, RLIG1, KCTD9, YIF1A, BCL7C, PAWR, PRPF40A, HAT1, MCPH1, MARVELD1, PPP1R14B, RPS7, OXSR1, RPL37A, SLC25A32, OAT, POLR1E, TUBB6, BPNT2, PPIB, MFAP4, NPM3,
MYL6, HDLBP, PCBP2, HNRNPA3, NOB1, ATAD3B, COL1A1, PSMD8, POLR3F, URB2, MDC1, CHD1L, USP1, PRMT5, MCU

Study: GSE216757
